3-acetamidocoumarin-2941
Homo sapiens, Enrichr library Old CMAP

Set type: genes differentially expressed after treatment with a drug or compound
Resource: http://www.broadinstitute.org/cmap/

Up-regulated or higher (100):
- DLGAP4 (DLG associated protein 4)
- CYP4F12 (cytochrome P450 family 4 subfamily F member 12)
- PHLDA1 (pleckstrin homology like domain family A member 1)
- ITPR3 (inositol 1,4,5-trisphosphate receptor type 3)
- SLC24A1 (solute carrier family 24 member 1)
- CNGB3 (cyclic nucleotide gated channel subunit beta 3)
- GPRIN2 (G protein regulated inducer of neurite outgrowth 2)
- ACTA2 (actin alpha 2, smooth muscle)
- PER3 (period circadian regulator 3)
- PLSCR3 (phospholipid scramblase 3)
- EDNRA (endothelin receptor type A)
- PTCRA (pre T cell antigen receptor alpha)
- AFF1 (ALF transcription elongation factor 1)
- RAB3A (RAB3A, member RAS oncogene family)
- CAMK4 (calcium/calmodulin dependent protein kinase IV)
- LY6D (lymphocyte antigen 6 family member D)
- MSL3 (MSL complex subunit 3)
- SOCS3 (suppressor of cytokine signaling 3)
- OLFM1 (olfactomedin 1)
- IGFBP2 (insulin like growth factor binding protein 2)
- MTMR3 (myotubularin related protein 3)
- ALDH5A1 (aldehyde dehydrogenase 5 family member A1)
- RUNX1 (RUNX family transcription factor 1)
- CES3 (carboxylesterase 3)
- DGKE (diacylglycerol kinase epsilon)
- NUPR1 (nuclear protein 1, transcriptional regulator)
- NCLN (nicalin)
- GNA11 (G protein subunit alpha 11)
- TFR2 (transferrin receptor 2)
- ADTRP (androgen dependent TFPI regulating protein)
- CLCN7 (Cl-/H+ antiporter 7)
- EMILIN2 (elastin microfibril interfacer 2)
- CRYBG2 (crystallin beta-gamma domain containing 2)
- CD1A (CD1a molecule)
- SLC1A3 (solute carrier family 1 member 3)
- TLN2 (talin 2)
- TAPT1 (transmembrane anterior posterior transformation 1)
- FBXW10B (F-box and WD repeat domain containing 10B)
- BSDC1 (BSD domain containing 1)
- TRAPPC9 (trafficking protein particle complex subunit 9)
- SHANK2 (SH3 and multiple ankyrin repeat domains 2)
- RBFOX2 (RNA binding fox-1 homolog 2)
- SERPINH1 (serpin family H member 1)
- COL19A1 (collagen type XIX alpha 1 chain)
- ATP6V0A2 (ATPase H+ transporting V0 subunit a2)
- ST6GAL1 (ST6 beta-galactoside alpha-2,6-sialyltransferase 1)
- EPS8L1 (EPS8 signaling adaptor L1)
- TRPV1 (transient receptor potential cation channel subfamily V member 1)
- CNOT4 (CCR4-NOT transcription complex subunit 4)
- NOCT (nocturnin)
- JMJD4 (jumonji domain containing 4)
- PRDM1 (PR/SET domain 1)
- ARMC8 (armadillo repeat containing 8)
- SIGLEC7 (sialic acid binding Ig like lectin 7)
- OXCT2 (3-oxoacid CoA-transferase 2)
- DPYSL3 (dihydropyrimidinase like 3)
- LMNA (lamin A/C)
- MTA1 (metastasis associated 1)
- ZNF574 (zinc finger protein 574)
- MUC13 (mucin 13, cell surface associated)
- NOD2 (nucleotide binding oligomerization domain containing 2)
- KCNB1 (potassium voltage-gated channel subfamily B member 1)
- NLRP1 (NLR family pyrin domain containing 1)
- LATS1 (large tumor suppressor kinase 1)
- BAZ2A (bromodomain adjacent to zinc finger domain 2A)
- RNPEPL1 (arginyl aminopeptidase like 1)
- RPL23AP32 (ribosomal protein L23a pseudogene 32)
- OSGIN2 (oxidative stress induced growth inhibitor family member 2)
- KIF3C (kinesin family member 3C)
- ESR2 (estrogen receptor 2)
- ABCA7 (ATP binding cassette subfamily A member 7)
- FAS (Fas cell surface death receptor)
- CHI3L1 (chitinase 3 like 1)
- ITGA6 (integrin subunit alpha 6)
- COX6A2 (cytochrome c oxidase subunit 6A2)
- ABCA2 (ATP binding cassette subfamily A member 2)
- ATP2B4 (ATPase plasma membrane Ca2+ transporting 4)
- AFDN (afadin, adherens junction formation factor)
- IFNA17 (interferon alpha 17)
- PTPN11 (protein tyrosine phosphatase non-receptor type 11)
- DOCK6 (dedicator of cytokinesis 6)
- CACNB1 (calcium voltage-gated channel auxiliary subunit beta 1)
- PDE4DIP (phosphodiesterase 4D interacting protein)
- HNF1B (HNF1 homeobox B)
- CDH11 (cadherin 11)
- CYP1B1 (cytochrome P450 family 1 subfamily B member 1)
- NECAB2 (N-terminal EF-hand calcium binding protein 2)
- DDR1-DT (DDR1 divergent transcript)
- LEPR (leptin receptor)
- EHD1 (EH domain containing 1)
- VDR (vitamin D receptor)
- WFDC2 (WAP four-disulfide core domain 2)
- FOXRED2 (FAD dependent oxidoreductase domain containing 2)
- CXCR3 (C-X-C motif chemokine receptor 3)
- NINJ2 (ninjurin 2)
- PBXIP1 (PBX homeobox interacting protein 1)
- PROC (protein C, inactivator of coagulation factors Va and VIIIa)
- DOCK5 (dedicator of cytokinesis 5)
- SIX2 (SIX homeobox 2)
- MLLT10 (MLLT10 histone lysine methyltransferase DOT1L cofactor)

Down-regulated or lower (100):
- ACADS (acyl-CoA dehydrogenase short chain)
- AGPAT3 (1-acylglycerol-3-phosphate O-acyltransferase 3)
- AMIGO2 (adhesion molecule with Ig like domain 2)
- APOBEC3B (apolipoprotein B mRNA editing enzyme catalytic subunit 3B)
- ARG1 (arginase 1)
- ASPSCR1 (ASPSCR1 tether for SLC2A4, UBX domain containing)
- ATXN2 (ataxin 2)
- BBC3 (BCL2 binding component 3)
- BIRC3 (baculoviral IAP repeat containing 3)
- CD37 (CD37 molecule)
- CDA (cytidine deaminase)
- COLQ (collagen like tail subunit of asymmetric acetylcholinesterase)
- DGKG (diacylglycerol kinase gamma)
- EPHX1 (epoxide hydrolase 1)
- ERN2 (endoplasmic reticulum to nucleus signaling 2)
- ETV4 (ETS variant transcription factor 4)
- FGL1 (fibrinogen like 1)
- FHIT (fragile histidine triad diadenosine triphosphatase)
- FHL3 (four and a half LIM domains 3)
- FJX1 (four-jointed box kinase 1)
- FKBP9 (FKBP prolyl isomerase 9)
- FLJ00049
- FLRT2 (fibronectin leucine rich transmembrane protein 2)
- FZD3 (frizzled class receptor 3)
- GCH1 (GTP cyclohydrolase 1)
- GK3 (glycerol kinase 3)
- GSDMD (gasdermin D)
- H2AC13 (H2A clustered histone 13)
- H2AC18 (H2A clustered histone 18)
- H2AC8 (H2A clustered histone 8)
- H3C2 (H3 clustered histone 2)
- H4C5 (H4 clustered histone 5)
- HOXA1 (homeobox A1)
- IFI6 (interferon alpha inducible protein 6)
- IGF2BP2 (insulin like growth factor 2 mRNA binding protein 2)
- ITGA10 (integrin subunit alpha 10)
- JUNB (JunB proto-oncogene, AP-1 transcription factor subunit)
- KBTBD4 (kelch repeat and BTB domain containing 4)
- KCNMB1 (potassium calcium-activated channel subfamily M regulatory beta subunit 1)
- KCNMB3 (potassium calcium-activated channel subfamily M regulatory beta subunit 3)
- KCTD7 (potassium channel tetramerization domain containing 7)
- KLK5 (kallikrein related peptidase 5)
- LOC100287025
- LZTS3 (leucine zipper tumor suppressor family member 3)
- MACF1 (microtubule actin crosslinking factor 1)
- MED15 (mediator complex subunit 15)
- MINAR1 (membrane integral NOTCH2 associated receptor 1)
- MIR22HG (MIR22 host gene)
- MLLT11 (MLLT11 transcription factor 7 cofactor)
- MMP2 (matrix metallopeptidase 2)
- MX1 (MX dynamin like GTPase 1)
- MYH9 (myosin heavy chain 9)
- NBR2 (neighbor of BRCA1 lncRNA 2)
- NT5E (5'-nucleotidase ecto)
- PADI2 (peptidyl arginine deiminase 2)
- PAQR4 (progestin and adipoQ receptor family member 4)
- PDGFD (platelet derived growth factor D)
- PDGFRL (platelet derived growth factor receptor like)
- PHACTR1 (phosphatase and actin regulator 1)
- PLA2G15 (phospholipase A2 group XV)
- PLCL1 (phospholipase C like 1 (inactive))
- PLEKHF1 (pleckstrin homology and FYVE domain containing 1)
- POLL (DNA polymerase lambda)
- PSKH1 (protein serine kinase H1)
- PTDSS2 (phosphatidylserine synthase 2)
- RELB (RELB proto-oncogene, NF-kB subunit)
- RFNG (RFNG O-fucosylpeptide 3-beta-N-acetylglucosaminyltransferase)
- RPL13P5 (ribosomal protein L13 pseudogene 5)
- SCML2 (Scm polycomb group protein like 2)
- SIGIRR (single Ig and TIR domain containing)
- SIL1 (SIL1 nucleotide exchange factor)
- SLC12A9 (solute carrier family 12 member 9)
- SLC16A4 (solute carrier family 16 member 4)
- SLC27A5 (solute carrier family 27 member 5)
- SLC39A1 (solute carrier family 39 member 1)
- SOX12 (SRY-box transcription factor 12)
- SPRYD7 (SPRY domain containing 7)
- SYCP2 (synaptonemal complex protein 2)
- TBX19 (T-box transcription factor 19)
- TCTN2 (tectonic family member 2)
- TEC (tec protein tyrosine kinase)
- TEDC2 (tubulin epsilon and delta complex 2)
- TFAP4 (transcription factor AP-4)
- TGFBRAP1 (transforming growth factor beta receptor associated protein 1)
- THAP10 (THAP domain containing 10)
- TLR8 (toll like receptor 8)
- TMED1 (transmembrane p24 trafficking protein 1)
- TMEM53 (transmembrane protein 53)
- TPT1P8 (TPT1 pseudogene 8)
- TRAIP (TRAF interacting protein)
- TSPYL2 (TSPY like 2)
- ULBP2 (UL16 binding protein 2)
- UNC119 (unc-119 lipid binding chaperone)
- VNN1 (vanin 1)
- XYLT2 (xylosyltransferase 2)
- YPEL1 (yippee like 1)
- ZFHX2 (zinc finger homeobox 2)
- ZNF286A (zinc finger protein 286A)
- ZNF493 (zinc finger protein 493)
- ZNF667 (zinc finger protein 667)
